Organism: Homo sapiens
Source: Enrichr library LINCS L1000 Chem Pert
Set type: genes differentially expressed after treatment with a drug or compound
Resource: https://clue.io/

Up-regulated or higher (40):
PIK3C2B, TSKU, LRP4, ZNF331, DDIT4, TSC22D3, E2F2, NFIL3, LYN, RALGDS, ARL4C, ARID5B, ABL1, CLNS1A, KCTD12, FGL2, FAM168A, CDKN1A, USP6NL, PBX3, XIST, DUSP4, CREM, PLEKHB1, EPB41L3,
NR4A2, CBS, GDF15, PSAT1, RARRES1, SPRED2, C14orf132, BCAT1, TMT1A, CEMIP2, NFKBIA, NREP, RGS2, BASP1, HERPUD1

Down-regulated or lower (41):
NRN1 H1-2 SUPV3L1 CD36 TIMP3 CCN1 CD24 H2BC8 CRIM1 DDX3Y EIF1AY FOSL1 HOXC6 HOXA10 BMP4 CXCL14 PLA2G2A KDM5D JAG1 MYC ADM SPP1 ITGA6 IL6ST ENPP2
WASHC4 CCL19 ADRB2 CHIC2 LTF CXCR4 TACSTD2 JUN IGHM IARS2 HOXA5 GUCY1A1 RPS4Y1 ADIRF HOXB2 HES1

Gene set: LJP006 MDAMB231 3H-dasatinib-3.33
